Gene list: Striatum RNA M16 Module (Lightcyan) PMID26900923
Species: Mus musculus
Database: Enrichr library HDSigDB Mouse 2021
Study: PMID:26900923
Set type: gene signatures collected for Huntington's disease research
Resource: https://www.hdinhd.org/

Genes (261):
Sctr, Lrrc18, Ggta1, Drc7, Cdk1, Fbxl13, Anxa2, Ppp1r36, Dthd1, Srl, Cfap43, Col8a2, Ttc29, Crygn, Cenpf, Kcnn4, Ascl1, Ube2c, Saxo2, Tm4sf1, Cfap221, Krt8, Ect2l, Dynlrb2, Togaram2,
Adgrv1, Csrp2, Fbln7, Ccdc170, Aspm, Got1l1, Ttc21a, Vim, Fsip1, Tspan18, Cfap46, Krt18, Lgals3, Spaca9, Slc6a19, Armh1, Odad2, Ccdc146, Ubxn10, Vwa5b1, Dsc2, Nek5, Cfap52, Dio3os, Cimip2b,
Tmem212, Hoatz, Glb1l2, Sptlc3, Dnali1, Scn7a, Hdc, Acox2, Styxl1, Akap14, Odad1, Dsc3, Rgs22, Troap, Slc43a3, Foxj1, Dnai3, Mdh1b, Calml4, Cfap100, Lrrc74b, Cfap73, Top2a, Bdh2, Esco2,
Fam167a, Dlx1, Mycbpap, Eppk1, Pimreg, Dnaaf1, Slc28a3, Dnai1, Cdca3, Dnaaf3, Cimip2c, Drc5, Tsku, Cdca7, Lmnb1, Cybrd1, Ccdc24, Neil3, Cimap1b, Cfap77, Ttll6, Nme9, Slc26a3, Fhad1, Dynlt5,
Wdr93, Pawr, Adgb, Traf1, Mxra8, Pbk, Tekt3, Pi15, Iqck, Ccdc33, Efhc1, Calcoco2, Lrrc43, Uhrf1, Hmmr, Foxm1, Lrrc36, Cxcr4, Dlgap5, Efhb, Ccdc121rt2, Pklr, Acap1, E2f7, Lrrc71,
Slc39a4, Kntc1, Odad4, Knl1, Gramd1c, Cfap299, Cfap54, Ticrr, Myb, Spata18, Fam47e, Ak7, Deup1, Sntn, Capsl, Kcnmb1, Unc5cl, Ccnb1, Aurkb, Drc12, Gsx1, Pih1d2, Nme5, Cfap45, Zbbx,
Rsph1, C3, Dna2, Sgcg, Lrp2, Ecrg4, Ak8, Spag17, Nuf2, Spef2, Emp1, Kif6, Riiad1, Dlx2, Lrrc23, Lrrc46, Ckap2l, Cfap70, Anxa8, Vit, Prr29, Lrrc34, Cfap161, Hp, Mapk15,
Fam216b, Ttc16, Dydc1, Adam5, Espl1, Ncapg, Prelp, Anxa1, Ikbke, Cfap126, Lbp, Ndc80, Crb2, Uox, Vwa3a, Dpy19l2, Kif2c, Spag16, Dynlt4, Mlf1, Saxo4, Stoml3, Ttll10, Cdhr3, Folr1,
Cfap58, Wdr38, Ccdc180, Cfap44, Ucma, Dnajb13, Pclaf, Bub1, Hydin, Tekt1, C1qtnf3, Dlec1, Cfap263, Erich2, Rsph14, Rrm2, Mki67, Ccdc81, Ccdc78, Morn5, Cimap3, Morn3, Rarres2, Tgif1, Tex26,
Cd109, Spag8, Col6a5, Sox4, Mcm6, Catip, Cfap53, Shisal2a, Cfap97d2, Cfap184, Sfrp1, Fanca, Slc14a2, Tsnaxip1, Fzd5, Prrg4, Jhy, Cfap57, Rd3, Iqcg, Rsph4a, Armc3, Ttll8, Kif18b, Ccdc40,
Igfbpl1, Tcea3, Lrguk, Draxin, Cfap65, Bace2, Cpn1, Tcp11, Tomt, Efcab11, Hmgb2
